Gene set: Tacrine-24 mg/kg in Water-Rat-Liver-3d
Species: Rattus norvegicus
Database: Enrichr library DrugMatrix
Set type: genes differentially expressed in rat or human cells and tissues after a compound
Resource: https://ntp.niehs.nih.gov/drugmatrix/

Up-regulated or higher (296):
Abcb11, Abcc2, Abcc6, Abcf2, Abhd14b, Abhd2, Acaa2, Acadm, Acads, Acox1, Acox2, Acsl1, Adamtsl4, Adh4, Adhfe1, Adora3, Adra2b, Adtrp, Ak2, Ak3, Akr1c14, Akr7a3, Alb, Aldh3a2, Amacr,
Anapc11, Ang, Anpep, Aox1, Apcs, Apoa2, Apoa5, Apoe, Araf, Arhgap8, Arl1, Asgr2, Aspg, Atp5f1a, Atp5mc2, Atp5mf, Azgp1, Baat, Bri3, C17h6orf62-ps1, C1qa, C1qb, C1s, C3, C4bpa,
C9, Ccl6, Cd74, Cdo1, Cdv3l1, Cebpa, Cela1, Cfi, Chst10, Cldn3, Clec4f, Clu, Cmc1, Cmtr1, Col18a1, Comt, Cox18, Cp, Cpq, Cpt1a, Cpt2, Ctdsp1, Ctsc, Cul3, Cyb5a,
Cyp1a1, Cyp1a2, Cyp2c11, Cyp2c22, Cyp2e1, Cyp3a18, Cyp3a23-3a1, Cyp51, Cyp7a1, Ddx6, Dek, Depp1, Dgat2, Dhrs3, Dhtkd1, Dmgdh, Dpyd, Dpys, Echs1, Eci3, Eef1b2, Eef2, Emc3, Enpp2, Ephx1,
F5, Fads1, Fads2, Fah, Fahd1, Fahd2a, Fam120a, Fbp1, Fgb, Fmo3, Fmo5, Ftcd, Furin, G6pc1, Gc, Gcgr, Gjb1, Gk, Glod5, Gls2, Glul, Gne, Gpat4, Grhpr, Gsta2,
Gstm1, Gstt3, Hacl1, Hadh, Hao2, Hectd1, Herpud1, Hibadh, HIST1H4B, Hmga2, Hoga1, Hp, Hrg, Hsd17b2, Hsd17b6, Hsd3b7, Hspa8, Icam1, Il6r, Inmt, Irf7, Irf9, Isca2, Jade1, Kat2b,
Kcna2, Kdelr1, Klf15, Klf9, Pnp, Klkb1, Kmt2b, Lamp2, Lcat, Lgals8, LOC100910973, Lrp6, Maob, Map2k5, Mat1a, Mfsd2a, Mgat3, Mgat4b, Mst1, Mtarc2, Myh9, Naa60, Napa, Ndfip1, Ndufb10,
Nedd4l, Nit1, Nlgn2, Nme1, Nop53, Nop9, Npm1, Nr0b2, Nr1d2, Oaf, Oas1k, Osbpl9, Otc, Pabir1, Pbld1, Pck1, Pdk2, Pecr, Perp, Pgrmc1, Pigr, Pkdcc, Plg, Pnpla2, Polg,
Pon2, Popdc2, Ppp2r1b, Ppp4r3a, Prdx1, Prkd3, Psma5, Psmb3, Psmc4, Psme4, Ptger3, Pxmp4, Pyroxd2, Rack1, Rapgef4, Rcl1, Rdh16, Retsat, RGD1564906, RGD1565889, Rida, Rmdn3, Rnase4, Rnaset2, Rnf130,
Rnls, Rpl10, Rpl10a, Rps15, RT1-Da, Sdc2, Sds, Selenbp1, Selenop, Sephs1, Sephs2, Serpina3n, Serpind1, Serping1, Shmt2, Slc10a1, Slc22a18, Slc22a7, Slc25a10, Slc27a2, Slc2a2, Slc37a4, Slc38a2, Slc38a3, Slc6a13,
Slc7a9, Slpi, Smad5, Srsf5, Stac3, Stard10, Stat2, Stbd1, Stmp1, Stradb, Suclg1, SULT1C1, Sult2a1, Tacr1, Tcp1, Tln1, Tmbim6, Tmem14c, Tmem150a, Tmem176a, Tmem205, Tmem256, Tmem41a, Tob2, Tor1a,
Tpcn1, Tsc22d1, Tsku, Tst, Txndc15, Ube2l6, Ugdh, Ugp2, UGT1A6, Ugt2b15, Ung, Upb1, Usf2, Usp18, Vps51, Vrk3, Wbp1l, Wbp2, Xylb, Ywhah, Zfp354a

Down-regulated or lower (304):
Srd5a1, Pdcd6ip, Mrps7, Tarbp2, Ccdc126, Ndufb8, Hmgn1, Ssr2, Enpp3, Plin3, Ddc, Rcbtb2, Adh1c, Nme2, Spp2, Ssr3, Rps8, Hsd17b10, Eif4a1, Cope, Pmvk, Serpina3c, Gckr, Agxt2, Ndufb5,
Rnf10, Mrfap1, Aadac, Lhpp, Mrps33, Serp1, Ufsp2, Lias, Tfrc, Rps17, Rbp1, Nedd8, Asgr1, Ndufa10l1, Haao, Yipf5, Bmal1, Vdac3, Lrrc42, Vkorc1, Snrpel1, Hprt1, Rpl23, Rdh11, Havcr1,
Kdelr2, Urah, Tmed7, Cdc50a, Etfb, Rpl6, C18h18orf32, Kynu, Tmem50a, P4hb, Dlat, Timm13, Ttc13, Ttn, C1qbp, Idi1, Mbl1, Cideb, Yipf1, Fdft1, Rps20, Arhgef19, Tbca, Pon1, Ndufb11,
Plcg1, Acly, Laptm4b, CES5, LOC302085, Akr1d1, Acad8, Gnpnat1, Tspan12, Dusp7, Ethe1, Ran, Rpl39, Sdf4, Fetub, Bkgd, Cycs, Nrep, Pdcd2, Cox7a2l, Psma2, Atp1b1, Tubb4b, Sub1, Dnase1l3,
Pnrc1, Ndufa5, Adi1, Hikeshi, Lgalsl, Creld2, Mrps30, Pdia3, Septin9, Nek7, Ppif, Hnrnpk, Tagln2, Rexo2, Timm10, Hacd2, Rab11a, Msrb1, Gchfr, Atp5mc1, Tspan31, Myadm, Anp32e, Hspa5, Echdc2,
Zfp36l1, Nfe2l2, Nupr1, Me1, Ppp1r3c, Serpina10, Fbxw5, Mrpl17, Rps19, Gspt1, Ca3, Rarres2, Mif, Erp29, Ppa1, Apoa1, Vegfa, Fasn, Sar1b, Afg3l2, Tmed9, Mgmt, Pdia4, Cdh1, Clpx,
Egln1, Ptcd3, Lamp1, Mrpl28, Eln, Fam98a, Rnf128, A2m, Fabp1, Psmb4, Zfand6, Snw1, Psma6, Cdk1, Eif3h, Sod2, Nr1h4, Sf3b3, Ubl4a, Pfdn1, Samm50, Prdx4, Cops9, Rnf8, Acsl4,
Uqcc2, Cdip1, Vtn, Rps11, Ldhal1, Pah, Psmd2, Urod, Lage3, Immt, Mrps11, Sc5d, Mrps23, Pgk1, Atp5f1d, Atp5mc3, Ldha, Selenof, G0s2, Luc7l2, Psme1, Sumo3, Khk, Pemt, Ctsf,
Uba2, Sod1, Mrpl15, Rab38, C4bpb, Sec11a, Pi4ka, C2, Txn1, Ndufs7, Acp3, Prdx2, Prph, Atp5f1c, Mrpl27, Sec22b, Mrpl41, Calm3, Mtch2, Mrps25, Rbm8a, Acss2, Nipsnap1, Prodh2, Nnt,
Cyp2f4, Acat1, Ssx2ip, Alas2, Pgam1, Manf, Cpb2, Slco2b1, Phb2, Carhsp1, Acp2, Fkbp11, Insig2, Mgst1, Pklr, Ola1, Mrpl42, Acsl3, Cisd1, Mrps12, Sparc, Hspe1, Ankrd13c, Tmed10, Mvd,
Smpd1, Nsdhl, Copa, Timm8a1, Avpr1a, Esd, Itpa, Mrpl16, Washc3, RGD1565157, Gnmt, Timm23, Psmc2, Itm2c, Slc16a1, Rpl35a, Ndufv2, Gbe1, Rpl12, Tram1, Ubl3, Pebp1, Sigmar1, Col4a1, Ephx2,
Tnfrsf9, Mal2, Sult1a1, Ndufb7, Sec11c, Tpt1, Use1, Tubb5, RGD1563521, Cd14, Eif5, Usp33, Manba, Uqcrh, Polr2g, Cdc42, Cisd3, F10, Mdh2, Uqcrc2, Csad, Osgin1, Gdi2, Spcs3, Gsta3,
Gda, Ssna1, Rpl32, St3gal6
